Organism: Homo sapiens
Source: Enrichr library LINCS L1000 Chem Pert
Set type: genes differentially expressed after treatment with a drug or compound
Resource: https://clue.io/

Up-regulated or higher (41):
ABCF2 ACSL5 AMDHD2 AMT ANK1 ANXA2P2 APOBEC3A ASRGL1 ASS1 AURKA BAHCC1 CAND2 CASP6 CAT CD3G CD53 CD55 CDH3 CEP104 CYP2W1 DAPK1 EDA EPHX2 GADD45B HTR3A
IL1R2 KRT5 LMNB2 MBNL1 NPHS2 PPIB PTPRJ RTN3 SLC27A3 ST8SIA2 TBC1D1 TRAPPC3 TRIM13 ZNF706 ZNF821 ZNF83

Down-regulated or lower (49):
- ABCA5 (ATP binding cassette subfamily A member 5)
- ACO2 (aconitase 2)
- ADAMTS7 (ADAM metallopeptidase with thrombospondin type 1 motif 7)
- ADK (adenosine kinase)
- ANKRA2 (ankyrin repeat family A member 2)
- ANKRD12 (ankyrin repeat domain 12)
- ASAP3 (ArfGAP with SH3 domain, ankyrin repeat and PH domain 3)
- ASPN (asporin)
- ATP5F1D (ATP synthase F1 subunit delta)
- ATP6V1D (ATPase H+ transporting V1 subunit D)
- BNC2 (basonuclin zinc finger protein 2)
- BTD (biotinidase)
- C2 (complement C2)
- CACNA1I (calcium voltage-gated channel subunit alpha1 I)
- CD81 (CD81 molecule)
- CDC42EP4 (CDC42 effector protein 4)
- CHIC2 (cysteine rich hydrophobic domain 2)
- CHKB (choline kinase beta)
- CHP2 (calcineurin like EF-hand protein 2)
- COMMD8 (COMM domain containing 8)
- COMT (catechol-O-methyltransferase)
- COPS7B (COP9 signalosome subunit 7B)
- COPS8 (COP9 signalosome subunit 8)
- CTSE (cathepsin E)
- CTTN (cortactin)
- DSP (desmoplakin)
- DUSP22 (dual specificity phosphatase 22)
- DYNC1LI1 (dynein cytoplasmic 1 light intermediate chain 1)
- ELK4 (ETS transcription factor ELK4)
- EPRS1 (glutamyl-prolyl-tRNA synthetase 1)
- EXOG (exo/endonuclease G)
- GALE (UDP-galactose-4-epimerase)
- GNPDA1 (glucosamine-6-phosphate deaminase 1)
- HADHB (hydroxyacyl-CoA dehydrogenase trifunctional multienzyme complex subunit beta)
- HLTF (helicase like transcription factor)
- HSPH1 (heat shock protein family H (Hsp110) member 1)
- ITIH4 (inter-alpha-trypsin inhibitor heavy chain 4)
- KIF14 (kinesin family member 14)
- LAMP5 (lysosome associated membrane protein 5)
- LINC00574 (long independently transcribed non-coding RNA 574)
- MELK (maternal embryonic leucine zipper kinase)
- NALF2 (NALCN channel auxiliary factor 2)
- NTRK2 (neurotrophic receptor tyrosine kinase 2)
- SATB1 (SATB homeobox 1)
- SPAG7 (sperm associated antigen 7)
- ST7 (suppression of tumorigenicity 7)
- TJAP1 (tight junction associated protein 1)
- TSPOAP1 (TSPO associated protein 1)
- TUBB6 (tubulin beta 6 class V)

Gene set: CPC004 HCC515 6H-indirubin-3?-monoxime-10.0
